CRCGN014_HEPG2_3H:F04
Homo sapiens, Harmonizome dataset Carcinogenome Chemical Perturbation Carcinogenicity Signatures

ethyl alcohol 42.4 um perturbation at 3 h in HEPG2 (Carcinogenome)

Set type: small molecule perturbation
Association: gene-small molecule perturbation associations by differential expression of gene following small molecule perturbation
Measurement: gene expression by L1000 assay

Increased expression (21):
- ABCC5 (ATP binding cassette subfamily C member 5)
- KLHL21 (kelch like family member 21)
- BACE2 (beta-secretase 2)
- MLLT11 (MLLT11 transcription factor 7 cofactor)
- UBQLN2 (ubiquilin 2)
- DIPK1A (divergent protein kinase domain 1A)
- HOXA10 (homeobox A10)
- CHMP6 (charged multivesicular body protein 6)
- BZW2 (basic leucine zipper and W2 domains 2)
- NFKBIA (NFKB inhibitor alpha)
- SKIC8 (SKI8 subunit of superkiller complex)
- ADGRE5 (adhesion G protein-coupled receptor E5)
- LCN2 (lipocalin 2)
- ECT2 (epithelial cell transforming 2)
- SLC27A3 (solute carrier family 27 member 3)
- CSK (C-terminal Src kinase)
- RBL1 (RB transcriptional corepressor like 1)
- SCCPDH (saccharopine dehydrogenase (putative))
- PRRG1 (proline rich and Gla domain 1)
- IFT81 (intraflagellar transport 81)
- HOXA10-HOXA9 (HOXA10-HOXA9 readthrough)

Decreased expression (15):
- GNAS (GNAS complex locus)
- CNDP2 (carnosine dipeptidase 2)
- HMG20B (high mobility group 20B)
- NVL (nuclear VCP like)
- TARBP1 (tRNA guanosine 2 -O-methyltransferase TARBP1)
- IDH1 (isocitrate dehydrogenase (NADP(+)) 1)
- LDHD (lactate dehydrogenase D)
- CDC20 (cell division cycle 20)
- CCNB2 (cyclin B2)
- NR2F6 (nuclear receptor subfamily 2 group F member 6)
- ZNF586 (zinc finger protein 586)
- TES (testin LIM domain protein)
- PKIG (cAMP-dependent protein kinase inhibitor gamma)
- KRT18 (keratin 18)
- SLC7A5 (solute carrier family 7 member 5)
